Organism: Mus musculus
Source: Enrichr library Microbe Perturbations from GEO
Set type: genes differentially expressed after infection
Resource: http://www.ncbi.nlm.nih.gov/geo/

Up-regulated or higher (241):
Gpx1, Actb, Egr1, Smarcd2, Ugt2b34, Chd8, Tdg, Ndufa5, Mdh2, Tnfrsf12a, Ptma, Rps28, Ifitm3, Nfkbia, Tnk2, Cdh1, Sem1, Hopx, Snhg8, Ifitm2, Atp5mc3, Ankfy1, Actr2, Kxd1, Prmt2,
Tma7, Cox6a1, Ndufa2, Plet1, Rpl21, Micos10, Dsp, Oaz1, Myh9, Xist, Shisa5, Atp5f1d, Jtb, Faap20, Tuba1a, Rplp1, Aprt, Blmh, Sec61a1, Ndufb9, Atp5mf, Rpl13, Rps15a, Elob, Esd,
Polr2l, Cd14, Pttg1ip, Tnfaip2, Acat2, H2-Aa, Ywhab, Ier3, Eef1g, Tuba1b, Rps17, Pabpn1, Rpl13a, Mat2a, Lsm8, Lgals3, Sec24c, Kdelr1, Ldha, Myo18a, Snrpd2, Xbp1, Rcn1, Ndufc1, LOC630855,
Rpl8, Elp2, Arln, Ly6a, Krt15, S100a6, Gng5, Suclg1, Blcap, GM3601, Plat, Uqcr11, Cox5a, Sh3bgrl3, Anxa3, Wasl, Sprr1a, Usp7, Nme2, S100a16, Rpl7a, Ctnna1, Vcp, Hif1a, Tmsb4x,
Tkt, Ei24, Rpl31-ps17, Gm11847, Trim25, Tmem98, Rpl39, Phlda1, Tuba1c, Elovl5, Rnf7, Rpl38, Gm13363, Pom121, Clic1, Rpl35a, Krt8, Rpl26, Flnb, Fh1, Hacd2, Cox7a2, Rpl36al, Wfdc2, Ctnnb1, Krt23,
Arpc2, Gm6788, Vamp3, Ampd2, Hspa5, Vdac1, Hint1, Basp1, Lad1, Taldo1, Gsta4, Cd24a, Rpl11, Cdcp1, Gm5526, Cfl1, Rps21, Ppib, LOC100044627, Actn4, S100a11, Mal, Slx9, Gm7536, Prr13,
Cltc, Ndufa13, Dynll1, Avpi1, Rpl31-ps12, Selenow, Ndufv2, Krt5, Ctsh, Plxnb2, S100a4, Psme2, Ptp4a2, Gsto1, Cnih4, Ndufb7, F11r, Ndufb8, Rps24, Ran, LOC100503055, Rpn1, Ero1a, Cstb, Ybx1,
Eif4h, Clu, Ly6d, S100a5, Chchd4, Emc3, Actg1, Preb, LOC100504949, Ppa1, Ccng1, Prkab1, Tmsb10, Rps29, Sprr2f, Dnajc8, Cldn7, Rpl23, Morf4l2, Vmp1, Eif4a1, Cntd1, Neat1, Rpsa, Rbbp7,
Ddx39a, Dgat2, Impdh2, Cdkn1a, Il33, Cox5b, Hmgn1, Mak16, Fos, Tuba4a, Anxa1, Ndufb6, Ndufs8, Atp6v0c, Krt19, Cox6b1, Aebp2, Pgd, Atp5pd, Akr1b8, Hcfc1r1, Idh1, Akr1b1, Rps20, Rnase4,
Psmb6, Fxyd3, Rps8, Grn, Prss22, Rplp2, Hspa8, Gsdmc, Abcc3, Plvap, P4hb, Reg3g, Elovl1, Tspan8, Xpnpep1

Down-regulated or lower (359):
Gstt3, Tspan6, Rab9, Pgrmc1, Cct2, Sh3yl1, Rpl5, Hsd17b10, Rnf181, Nrbf2, Fads1, Adipor2, Tmbim6, Ndrg1, H2-T23, Dpcd, Gjb6, Cpne3, Decr1, Slc44a2, Surf1, Cbx3, Hagh, Map1lc3b, Tmem45b,
Aldoa, Tmco1, Marchf6, Rps6-ps4, Aak1, Plekhf1, Gsn, Rack1, Tmem165, Chmp2a, Fam174b, Upk2, Tmprss2, Itm2c, Sub1, Rps10, Gpr137b-ps, Atraid, Scp2, Rgs5, Derl1, Rps3, Rab27b, Dap, Psma2,
Rpl36, Skp1, Pcbd2, Ndufb3, Psmc3, Rpl19, Snx17, Eif3f, Rmdn3, Ppfibp2, Tcim, Selenop, Morf4l1-ps1, Rps4x, Ldhb, Gpam, Ppia, Brk1, Chmp5, Yif1a, Atp5f1c, Sesn3, Rpl28, Rnaset2a, Rps7,
Hsd17b12, Tcp1, Arl3, Hnrnpa2b1, Sash1, Pdzk1ip1, Ugt1a10, Sh3gl2, Vti1b, Ngdn, Cyb5a, Rps27rt, Rps19, Trim33, Ctsd, Ndufc2, Rps18, Bmp2, Igsf5, Sod2, Higd2a, Rpl10, Rps16-ps2, Naca, Rps11,
Dhx40, Use1, Naxd, Cndp2, Defb1, Acat1, Eif4a2, Ndufa1, Cdc50b, Eif3h, Natd1, Tmem123, Dhx15, Rmnd5a, Dusp16, Mt1, Acaa1b, Rpl14, Arfgap2, Rps27a, Abhd14b, Sdf2, Aldh6a1, Gng11, Abhd12,
Htatip2, Sar1b, Rexo2, Gm3373, Ctse, Pigh, Foxa1, H2az2, Rpl34, Rpl4, Rplp0, Wfdc15b, Sprr2a1, Prdx1, Myl12b, Psenen, Chchd2, Acot1, Gm12481, Eef1b2, Rpl17-ps10, Upk3b, Fmo5, Gstm4, Syf2,
Rpl3, Mrrf, Rpl37a, Sprr2a2, Rpl27, LOC100503721, Guk1, Iscu, Gm8225, Skic8, Itm2b, Vps4b, Cpne1, Pfn2, GM19558, Pex7, Glod4, Meg3, Tmem128, Pdcd4, Metap2, Atp6v0e, Krt20, Adh1, Cldn8,
Idh3g, Rpl15, Sptssa, Tmem205, Rpl17-ps9, Nsdhl, Npm1, Cst3, Eci2, Sytl2, Anapc5, Hadh, LOC100505293, Rps2, Sap18b, Scarb2, Nae1, Mocs2, Ermp1, Crcp, Dync1h1, Mdh1, Mif, Mien1, Sod1,
Eef1a1, Acer2, Cox4i1, Tomm20, Eef2, Fau, Tmem50b, Pgam1, Ptgr1, Ndufv3, Ugdh, Cela1, Ddrgk1, Rps3a1, Gm10335, Scube2, Rps14, Gm5805, Rpl10a, Npc2, Dctn3, Sdha, Uqcrc2, Sugp1, Tpt1,
Prpf6, Cav2, Hpgd, Chmp4b, Srp54a, Osbpl2, Nfe2l2, Iah1, Tm9sf2, Atp6v1g1, Hnrnpk, Hsd17b2, Gm12191, Prdx5, Hgs, Abcd3, Tmx1, Stmn1, Hax1, S100a1, Pebp1, Krt7, Edf1, Lamp1, Plin2,
Syap1, Cox14, Gm16136, Uqcrfs1, Clta, Paip2, Rpl41, Mylip, Ubb-ps, Zfp622, Rpl37rt, Atp5f1a, Polr2g, Polr1c, Rps13, Atp6ap2, Dstn, Gstm1, Tceal9, Col1a2, Perp, Rpl23a, Rheb, Rpl6, Creg1,
Vdac2, Sptssb, Pla2r1, Naxe, Cdc123, Mrpl2, Slc25a3, Upk3a, Mgst1, Ech1, BC031181, Calm2, Hexa, Tmprss13, Qdpr, Rps5, Anp32b, Oaz1-ps, Sin3b, Vps26a, Acsl5, Col3a1, BC094435, Tmem109, Pcyox1,
Acadsb, Itm2a, Gm16409, Rnf128, Rps6-ps2, Dynlt3, Mmadhc, Gm13430, Eif3e, Ubxn1, Dad1, Pdha1, Adh5, Gm4076, Nrarp, Ubc, Rtn4, Ywhaq, Eef1d, Dazap2, Naa38, Eif4g2, Sacm1l, Rpl9, Trappc2l,
Rtraf, Phyh, Park7, Mrfap1, Gm10268, Hadhb, Uqcrb, Pls3, Cyb5r4, Hint2, Rps27, Ndufs2, Ndrg2, Gns, Nsfl1c, Paics, Selenof, Rida, Parm1, Mt2, Ankrd46, Upk1a, Glud1, Gm12508, Smim14,
Zfp955a, Ndufb11, Fabp4, Idh3b, Ttr, Mpc2, Matr3, Cnbp, Lamp2

Gene set: Uropathogenic Escherichia coli_mouse_urothelium, distal_GSE6419_microbe:340
Study: GSE6419
